Organism: Homo sapiens
Source: Harmonizome dataset LINCS L1000 CMAP Chemical Perturbation Consensus Signatures
Set type: small molecule perturbation
Association: gene-small molecule associations by differential expression of gene following small molecule perturbation
Measurement: gene expression by L1000 assay

Increased expression (454):
PHKA1, MCHR1, CTAGE11P, ZNF471, PTPRK, SEMG1, DPEP2, DGKE, MAGIX, MINAR1, CABIN1, HRH4, PTGES3, LRRTM4, SPECC1L, RFNG, GLOD4, TCP10L3, PTPRF, ZNF675, ZNF674, SEC14L1P1, HCN4, TAS2R8, PDE12,
B3GALT1, IFNA2, LINC01278, AFAP1, ZNF492, RARS2, ZNF571, SUV39H2, CD4, TENM1, DDX17, RIT2, RFPL1, MCF2L2, FAM234B, ANKH, FGF12, DMP1, KIAA0408, TMEM147-AS1, ZFP69B, CCDC82, REPS2, H2BC17, TNP2,
HEXA-AS1, RPS6KA6, AZGP1P1, WNT1, PURG, NAP1L2, EDDM3B, SRRD, MC3R, SEMA3E, ZNF614, PDE6C, H4C7, THAP9, SLC16A2, GTF2H2B, FZD7, NONO, PITPNB, TLL1, EPHA5, COL19A1, ADAM22, HS3ST3B1, SYCE1L,
ZBTB3, CEP97, PDC, POLR3G, ADAM7, ARHGAP25, TCN2, ZFP2, CDY1, USP27X, MMP20, SNX16, PRMT8, KCNJ10, ZNF480, ZNF407, CLCA3P, RAB9BP1, FAM186A, ATP1B2, KCNV2, PAX4, OPRM1, FKBP1A, GGT1,
SORCS3, DHFRP3, LRP1B, RCAN3, ARNT2, H1-5, PTPN13, TAF1B, ZNF41, ST8SIA2, CALML5, ZKSCAN8, PGK1, VENTXP1, TAT, PCYT1B, UTF1, GRAMD1B, AQP3, CDON, GRID2, MAGEB1, UBE2G1, DNAJC28, SLC28A2,
SNRPD3, FAM135A, MAGEC3, PRDM13, HAUS6, ZNF287, GPRASP3, CWH43, FAM169A, SBSPON, GCM2, AGRP, ZNF214, RASA1, DGCR8, USH2A, RPE65, STC2, TLX3, AFF4, RYR3, MGAT4C, IRX4, AGBL3, CHKB,
ESRRG, PDE11A, CFP, DRG1, ZNF208, LINC00115, ANKEF1, CRYBA1, HNRNPH1, ZNF780B, ATXN3L, CHML, TPTE, OR2J3, TP53AIP1, FZD3, PPM1E, CA5BP1, THPO, MATCAP2, PTPRZ1, CRYGA, SSX2IP, MTRF1L, CACNG1,
IL13RA2, AKR1D1, OR2B6, TAF7L, NR2C2, SLC8A1, ZNF235, PAN2, RXRG, BTNL2, OR3A1, HNRNPA3P1, TRA2B, GS1-600G8.3, SEMG2, SLC22A4, ZNF573, DCAF17, MYEF2, CCDC121, ZNF549, RLBP1, KIF13A, CRIP1, PWAR5,
RIC3, JOSD1, P2RY4, GABRA4, OPRPN, NAIP, GPR25, TBX5, ZNF484, ASTN1, MGAM, TSHR, NPHP1, RBFOX2, PPP4R3B, GPX5, ZNF10, PPY2P, RIN3, CBLL1, ZNF204P, MUSK, SLC13A2, TUG1, TUBG2,
MTMR7, BLVRB, FAM120C, EDDM3A, MAGEA11, PHF14, XPNPEP3, C22orf46P, POU2F3, GNMT, PMCHL1, FOXF2, EFS, SDCBP, MTMR8, APOC1, NPTX1, LHCGR, GTPBP10, GABRA2, KCNIP1, DOT1L, PTTG2, ARL15, NRDE2,
CACNA1C, CD9, GLRA3, EIF3L, AMELX, SMAD5-AS1, ASB8, STAG3L4, ST13, MINK1, DNASE2B, KRTAP1-3, ZNF442, KCNE1, SMG7-AS1, GPC5, MID2, TDRKH, LINC00474, POU4F3, ZGPAT, ZFX, UBE2L3, ST8SIA1, BRCA2,
PCMTD2, MRM3, NPRL3, SLC4A10, NLRP1, MAPK1, LGI1, KRTAP2-4, IL17A, ABCD2, NEK1, HSD11B2, IFNA5, SKIL, TRPS1, STC1, GNAT3, NCK2, ASB1, MAP3K7CL, KLF8, ANGPT2, LPAR4, EPB41L4A, TMSB15A,
RBM28, HCRTR1, KRTAP4-7, CA10, PCDHB1, PPARGC1A, KL, PHOX2A, TXLNG, SOX30, NAGK, CNGA1, CD59, EN1, TTLL7, CYP39A1, PPBPP2, DCT, SLC30A4, TAS2R3, C1orf21, CEP152, HOXB8, ZNF234, ADD2,
GCNT2, SLC16A10, ATAD5, H2BC14, KCNH1, NRAP, TULP2, TEX12, NDUFA6, FBXO4, FAM13C, AFF3, MORF4L2, SPO11, ASB7, SIN3B, POLR3F, METTL16, PIN4, SCN8A, RFPL1S, SH3BGRL, MANBA, NUP62CL, MAGEA4,
AGFG2, DGKA, TRPM8, SCN9A, RNF17, SETD4, SLC4A8, TRPC5, KRTAP9-9, SOCS6, TUBAL3, KNL1, ERBIN, LPA, KCTD3, ACKR5, DNMT3L, AIRIM, NUP214, FBP1, SMR3B, P2RY1, EPHX2, OR2B2, PLEKHS1,
ZNF750, MUC7, TOP3B, PIAS1, USP36, EPB41L5, RAB30, PARP11, HTN3, ZSCAN9, BRINP1, ASCL2, WLS, MMP27, HTR4, GRM7, KIAA1549L, PDGFC, SPTLC3, CACNA2D1, KRT37, FGF8, EIF5A2, SLC12A6, COQ6,
TAF9, ZNF80, RBM6, VPS50, LOC155060, LCAT, BPESC1, LPAR2, NOTCH2NLA, ITGB1, OMP, CAMK4, KRT32, HMGN5, UTP6, H3C1, SCN11A, GRIK3, AP4E1, CSAD, ZNF529, GLCE, SETMAR, HLA-DPA1, FCN2,
HTR7P1, HTRA1, TCF7L1, ZNF81, RUNX2, SEC14L4, DTNA, IFNA8, TKTL1, GUCY2D, OR10C1, LCOR, SIGLEC1, LINC00588, DNMBP, CDADC1, LHX2, VEGFA, CASD1, ADAMTS20, SUSD5, ATP6V1E1, FCF1, KCNMA1, GDF11,
CENPBD2P, SLC9A2, PTH2R, NBEA

Decreased expression (304):
BTN2A3P, MAP1LC3C, PEAK1, CORT, IHH, KCNA10, RDH8, MATN1, CHRNA2, RNLS, TP53TG5, PLLP, IQCC, GLP1R, GIT1, PTGS1, HOXB3, KIF5A, UBE2S, RPS3, MYO15A, TMSB4Y, WNT2, ASRGL1, MOSPD3,
ATP10A, ACTB, CHRNA10, SASH1, PAX2, HNF4A, H6PD, KCNIP2, PAOX, PRY, NPR1, GUCA1B, IL22, DSPP, TPPP, KYAT3, RBM17, ITPKC, TBX19, ABCG4, CCDC28B, PTGES2, PADI1, CLDN3, LAMC2,
GAMT, KCNQ1DN, CYP2W1, ARL4D, MYBPC3, LILRB3, APOBEC3F, RABL6, TSPY1, NFAT5, ZNF768, CAVIN2, TMPRSS5, EPN1, OR10H1, TUBA4B, SPEF1, ZFTRAF1, CNPY4, SIK2, USP14, ITGB3, NFKBIL1, ZMYND10, GPR137,
ALS2CL, APC2, OR1D2, UNC93B1, LILRA4, CSF3, ATP7B, OR2H1, CEACAM5, PRSS53, CACNG5, AKAP4, SSNA1, AGER, PHF7, EXD3, MPPE1, REM1, MAPK9, TUBA8, ZDHHC3, PKLR, CDK18, TCAP, CHRNB2,
MPZL1, SPON1, STX11, MIR124-1HG, GH2, GPRIN2, OCA2, MKRN3, GNL1, RPLP2, KANK3, MBOAT2, HRH2, FOXJ1, BPIFA1, BCORL1, VRTN, DNAH7, MAP4, THTPA, MGAT3, DKKL1, SAMD14, MADCAM1, EIF4G3,
CCT7, SCGB2A1, KIF1C, PSMD13, IBA57, ZNF124, LMTK1, PCDHB12, TUT1, TMED9, ATP5MC1, LAT2, MAVS, ELK1, NRDC, FAM182A, CLDN9, SPAG8, FMO2, PTGIR, GCNT1, PTCRA, NTM, RASSF7, RARRES2,
HEG1, POFUT1, CH25H, AGPAT2, TSHB, LRRC41, PAX8, NFKBIA, WIPI1, OR2S2, UFL1, GNB5, PPA1, P3H3, ACP2, LDHC, HTR3A, GTF3C5, SERPINB13, NMD3, ISOC2, PIK3CG, GNA15, ITGA2B, OLA1,
CLSTN3, HNF1B, ARPC1B, MORN1, CAMLG, MTDH, POLL, TSR3, CFAP70, TNFRSF14, UBOX5, KCNH4, PLPPR3, CHRNG, RBBP8, OXT, MYL3, BBC3, ACVR2A, CD1C, MYL10, PSMC3, RAB14, KIF3A, ADA,
SRI, SPIDR, BICDL1, TJP3, ELAVL3, SOX17, NCR2, VWA8, DDX50, SPDEF, AFG3L2, MC1R, ZNF592, ESRRA, CSF1, RFX2, PRMT1, MRAS, BIK, CLDN1, NDUFV1, GPR37L1, CRYGD, FBN1, NCKAP1L,
CMAHP, PRPF31, BIN1, FLT4, PIGZ, CORO1B, HEY2, IGF1, CLDN16, SEPTIN11, GOLGA2, PCYT2, ITPA, PLPP1, CYTH3, SCNN1A, C8orf44, DNAH3, ARPC1A, GUCY1B1, OSGIN1, FUZ, SLAMF8, SLC35C1, POLH,
ADRA2C, KCNQ3, DOK4, SLC12A4, ANKRD53, APOL1, NSMF, FRMD4B, B3GNT4, PROS1, ZNF536, ASCL1, FIBP, RPL3, MAG, SLAMF7, PRSS22, FGF17, IFNGR1, BCL2L2, HIGD1B, RPL11, RAP2A, CETN1, LAMB3,
GPR45, F7, SCN2B, DMAC2, ADCY8, DTX4, CCDC85B, IQSEC3, KMT2D, GJB1, KIF1B, EPHA4, PURA, KCNK10, CHST12, ACSL5, POMT2, ELF3, CREB3L1, MYOD1, PHLDB1, TRPM4, ADCK2, PTPRM, NADSYN1,
WIPF2, USP8, IMPDH2, USP19

Gene set: BRD-K79355381
